Flumatinib (mesylate)_LS 180
Homo sapiens, Harmonizome dataset Tahoe Therapeutics Tahoe 100M Perturbation Atlas

Flumatinib (mesylate) perturbation in LS 180 cell line (Tahoe Therapeutics)

Set type: drug perturbation
Association: gene-drug perturbation associations by differential expression of gene following drug perturbation
Measurement: gene expression by RNA-seq

Increased expression (100):
- FAM13A (family with sequence similarity 13 member A)
- HSP90B1 (heat shock protein 90 beta family member 1)
- NPSR1 (neuropeptide S receptor 1)
- NDRG1 (N-myc downstream regulated 1)
- EREG (epiregulin)
- FLNB (filamin B)
- PGK1 (phosphoglycerate kinase 1)
- ESYT2 (extended synaptotagmin 2)
- P4HA1 (prolyl 4-hydroxylase subunit alpha 1)
- GPRC5A (G protein-coupled receptor class C group 5 member A)
- CCNY (cyclin Y)
- DSPP (dentin sialophosphoprotein)
- ERO1A (endoplasmic reticulum oxidoreductase 1 alpha)
- TXNIP (thioredoxin interacting protein)
- GBE1 (1,4-alpha-glucan branching enzyme 1)
- YWHAZ (tyrosine 3-monooxygenase/tryptophan 5-monooxygenase activation protein zeta)
- MUC5AC (mucin 5AC, oligomeric mucus/gel-forming)
- KRT18 (keratin 18)
- PRELID2 (PRELI domain containing 2)
- UBA6 (ubiquitin like modifier activating enzyme 6)
- MXI1 (MAX interactor 1, dimerization protein)
- MYH9 (myosin heavy chain 9)
- ERRFI1 (ERBB receptor feedback inhibitor 1)
- MUC6 (mucin 6, oligomeric mucus/gel-forming (gene/pseudogene))
- ANXA2 (annexin A2)
- PPARG (peroxisome proliferator activated receptor gamma)
- ITGA6 (integrin subunit alpha 6)
- KMT2E (lysine methyltransferase 2E (inactive))
- PTPRR (protein tyrosine phosphatase receptor type R)
- PPP2R2A (protein phosphatase 2 regulatory subunit Balpha)
- SLC2A1 (solute carrier family 2 member 1)
- ITGB1 (integrin subunit beta 1)
- TRIO (trio Rho guanine nucleotide exchange factor)
- HSPD1 (heat shock protein family D (Hsp60) member 1)
- KDM3A (lysine demethylase 3A)
- FNBP1L (formin binding protein 1 like)
- PTMA (prothymosin alpha)
- CALB1 (calbindin 1)
- EZR (ezrin)
- ITPRID2 (ITPR interacting domain containing 2)
- LRRC1 (leucine rich repeat containing 1)
- SRRM2 (serine/arginine repetitive matrix 2)
- ZNF292 (zinc finger protein 292)
- RNF217 (ring finger protein 217)
- RNF145 (ring finger protein 145)
- RALGPS2 (Ral GEF with PH domain and SH3 binding motif 2)
- NUP58 (nucleoporin 58)
- FHIP1A (FHF complex subunit HOOK interacting protein 1A)
- RBPJ (recombination signal binding protein for immunoglobulin kappa J region)
- COPA (coat protein complex I subunit alpha)
- BNIP3 (BCL2 interacting protein 3)
- WAC (WW domain containing adaptor with coiled-coil)
- HSP90AA1 (heat shock protein 90 alpha family class A member 1)
- CD46 (CD46 molecule)
- DDIT4 (DNA damage inducible transcript 4)
- FAT1 (FAT atypical cadherin 1)
- GFPT1 (glutamine--fructose-6-phosphate transaminase 1)
- BNIP3L (BCL2 interacting protein 3 like)
- RPS2 (ribosomal protein S2)
- RAB6A (RAB6A, member RAS oncogene family)
- GRIN2B (glutamate ionotropic receptor NMDA type subunit 2B)
- HNRNPA1 (heterogeneous nuclear ribonucleoprotein A1)
- MED13L (mediator complex subunit 13L)
- TPD52 (tumor protein D52)
- UACA (uveal autoantigen with coiled-coil domains and ankyrin repeats)
- TMSB4X (thymosin beta 4 X-linked)
- SPTBN1 (spectrin beta, non-erythrocytic 1)
- SERPINB1 (serpin family B member 1)
- TM9SF2 (transmembrane 9 superfamily member 2)
- FERMT1 (FERM domain containing kindlin 1)
- TPM4 (tropomyosin 4)
- HELZ (helicase with zinc finger)
- MMAB (metabolism of cobalamin associated B)
- MLEC (malectin)
- EPCAM (epithelial cell adhesion molecule)
- NAMPT (nicotinamide phosphoribosyltransferase)
- EHF (ETS homologous factor)
- SLK (STE20 like kinase)
- TFG (trafficking from ER to golgi regulator)
- TNKS (tankyrase)
- KDM6A (lysine demethylase 6A)
- HSPA8 (heat shock protein family A (Hsp70) member 8)
- MACF1 (microtubule actin crosslinking factor 1)
- KIF5B (kinesin family member 5B)
- DENND1A (DENN domain containing 1A)
- RLF (RLF zinc finger)
- MGAT5 (alpha-1,6-mannosylglycoprotein 6-beta-N-acetylglucosaminyltransferase)
- BBX (BBX high mobility group box domain containing)
- CENPF (centromere protein F)
- CSNK1A1 (casein kinase 1 alpha 1)
- CALR (calreticulin)
- EXOC1 (exocyst complex component 1)
- MDM2 (MDM2 proto-oncogene)
- KTN1 (kinectin 1)
- DNM2 (dynamin 2)
- ANLN (anillin, actin binding protein)
- ALCAM (activated leukocyte cell adhesion molecule)
- LAMB3 (laminin subunit beta 3)
- HSD17B12 (hydroxysteroid 17-beta dehydrogenase 12)
- ARHGAP6 (Rho GTPase activating protein 6)

Decreased expression (100):
- GAPDH (glyceraldehyde-3-phosphate dehydrogenase)
- SLC12A2 (solute carrier family 12 member 2)
- TMSB10 (thymosin beta 10)
- UBC (ubiquitin C)
- GMDS (GDP-mannose 4,6-dehydratase)
- LOC112694756 (uncharaterized LOC112694756)
- RPS27A (ribosomal protein S27a)
- SLC7A11 (solute carrier family 7 member 11)
- POTEF (POTE ankyrin domain family member F)
- CD55 (CD55 molecule (Cromer blood group))
- FTH1 (ferritin heavy chain 1)
- MYO1E (myosin IE)
- FTL (ferritin light chain)
- AHNAK (AHNAK nucleoprotein)
- RPL23 (ribosomal protein L23)
- CADPS (calcium dependent secretion activator)
- PDIA4 (protein disulfide isomerase family A member 4)
- H1-0 (H1.0 linker histone)
- RPS6 (ribosomal protein S6)
- NEBL (nebulette)
- TGFBR2 (transforming growth factor beta receptor 2)
- PCBP2 (poly(rC) binding protein 2)
- ATP5F1B (ATP synthase F1 subunit beta)
- TRIM2 (tripartite motif containing 2)
- TXNRD1 (thioredoxin reductase 1)
- PTEN (phosphatase and tensin homolog)
- EXT1 (exostosin glycosyltransferase 1)
- RPLP2 (ribosomal protein lateral stalk subunit P2)
- SOX9 (SRY-box transcription factor 9)
- GCLC (glutamate-cysteine ligase catalytic subunit)
- RPLP1 (ribosomal protein lateral stalk subunit P1)
- ASNS (asparagine synthetase (glutamine-hydrolyzing))
- TNRC18 (trinucleotide repeat containing 18)
- RPL12 (ribosomal protein L12)
- GPHN (gephyrin)
- ANK3 (ankyrin 3)
- CANX (calnexin)
- EIF4G2 (eukaryotic translation initiation factor 4 gamma 2)
- ASH1L (ASH1 like histone lysine methyltransferase)
- COG5 (component of oligomeric golgi complex 5)
- SIPA1L1 (signal induced proliferation associated 1 like 1)
- CEMIP2 (cell migration inducing hyaluronidase 2)
- PTPRG (protein tyrosine phosphatase receptor type G)
- PHLDA1 (pleckstrin homology like domain family A member 1)
- TRAPPC9 (trafficking protein particle complex subunit 9)
- PRRC2B (proline rich coiled-coil 2B)
- N4BP2L2 (NEDD4 binding protein 2 like 2)
- BTBD9 (BTB domain containing 9)
- ATP2B1 (ATPase plasma membrane Ca2+ transporting 1)
- RPS24 (ribosomal protein S24)
- PPP3CA (protein phosphatase 3 catalytic subunit alpha)
- PRG2 (proteoglycan 2, pro eosinophil major basic protein)
- ZCCHC7 (zinc finger CCHC-type containing 7)
- FAF1 (Fas associated factor 1)
- TMTC2 (transmembrane O-mannosyltransferase targeting cadherins 2)
- HMGB1 (high mobility group box 1)
- RPL28 (ribosomal protein L28)
- CADPS2 (calcium dependent secretion activator 2)
- RPL8 (ribosomal protein L8)
- CDK12 (cyclin dependent kinase 12)
- RBM25 (RNA binding motif protein 25)
- MT2A (metallothionein 2A)
- TACC2 (transforming acidic coiled-coil containing protein 2)
- RHOA (ras homolog family member A)
- RRBP1 (ribosome binding protein 1)
- RPL5 (ribosomal protein L5)
- NAALADL2 (N-acetylated alpha-linked acidic dipeptidase like 2)
- AHI1 (Abelson helper integration site 1)
- TPT1 (tumor protein, translationally-controlled 1)
- PCDHB16 (protocadherin beta 16)
- TNFRSF21 (TNF receptor superfamily member 21)
- ATXN1 (ataxin 1)
- EEF2 (eukaryotic translation elongation factor 2)
- SLC7A1 (solute carrier family 7 member 1)
- IARS1 (isoleucyl-tRNA synthetase 1)
- KCNQ1 (potassium voltage-gated channel subfamily Q member 1)
- REV3L (REV3 like, DNA directed polymerase zeta catalytic subunit)
- DNAJC5 (DnaJ heat shock protein family (Hsp40) member C5)
- EIF4G3 (eukaryotic translation initiation factor 4 gamma 3)
- ZFAND3 (zinc finger AN1-type containing 3)
- EPHB2 (EPH receptor B2)
- EGR1 (early growth response 1)
- ADGRV1 (adhesion G protein-coupled receptor V1)
- PPP1CC (protein phosphatase 1 catalytic subunit gamma)
- TGFBR3 (transforming growth factor beta receptor 3)
- BTG1 (BTG anti-proliferation factor 1)
- POLR2A (RNA polymerase II subunit A)
- RPS23 (ribosomal protein S23)
- SPIDR (scaffold protein involved in DNA repair)
- ANKHD1 (ankyrin repeat and KH domain containing 1)
- ISG15 (ISG15 ubiquitin like modifier)
- MTHFD1L (methylenetetrahydrofolate dehydrogenase (NADP+ dependent) 1 like)
- TAX1BP1 (Tax1 binding protein 1)
- UBR3 (ubiquitin protein ligase E3 component n-recognin 3)
- VMP1 (vacuole membrane protein 1)
- COMMD10 (COMM domain containing 10)
- RPLP0 (ribosomal protein lateral stalk subunit P0)
- ATF6 (activating transcription factor 6)
- EIF4A1 (eukaryotic translation initiation factor 4A1)
- EIF4A2 (eukaryotic translation initiation factor 4A2)
